Organism: Homo sapiens
Source: Enrichr library LINCS L1000 Chem Pert
Set type: genes differentially expressed after treatment with a drug or compound
Resource: https://clue.io/

Up-regulated or higher (37):
ABCA5 ABCA6 ABCB6 ANXA11 AP2S1 ARL4C C2 CDV3 CERK CES2 CREB1 CYP2A7 DPF2 DRAM1 DSP EFNB2 ELK4 ERG28 FAM114A2 FN1 FRZB GPAA1 GUF1 HERPUD1 HTR3A
ITGB4 JMJD6 JPT2 LAMP5 LRRC15 NR0B1 NR0B2 PGAM1 POU3F2 RENBP RMC1 SGF29

Down-regulated or lower (40):
- CDK10 (cyclin dependent kinase 10)
- ANXA2P2 (annexin A2 pseudogene 2)
- ARHGEF3 (Rho guanine nucleotide exchange factor 3)
- COPS8 (COP9 signalosome subunit 8)
- NQO2 (N-ribosyldihydronicotinamide:quinone dehydrogenase 2)
- IGFBP1 (insulin like growth factor binding protein 1)
- ANXA2P1 (annexin A2 pseudogene 1)
- ADCY1 (adenylate cyclase 1)
- HLF (HLF transcription factor, PAR bZIP family member)
- TAX1BP1 (Tax1 binding protein 1)
- CHERP (calcium homeostasis endoplasmic reticulum protein)
- UGCG (UDP-glucose ceramide glucosyltransferase)
- RALGDS (ral guanine nucleotide dissociation stimulator)
- VEGFA (vascular endothelial growth factor A)
- DCAF11 (DDB1 and CUL4 associated factor 11)
- CD81 (CD81 molecule)
- BABAM2 (BRISC and BRCA1 A complex member 2)
- AP3S2 (adaptor related protein complex 3 subunit sigma 2)
- KIAA0319L (KIAA0319 like)
- DNASE1L2 (deoxyribonuclease 1 like 2)
- CD84 (CD84 molecule)
- ITGB1BP1 (integrin subunit beta 1 binding protein 1)
- CLN3 (CLN3 lysosomal/endosomal transmembrane protein, battenin)
- ECEL1 (endothelin converting enzyme like 1)
- ZNF79 (zinc finger protein 79)
- ING1 (inhibitor of growth family member 1)
- WDR83OS (WD repeat domain 83 opposite strand)
- IFT81 (intraflagellar transport 81)
- GRM1 (glutamate metabotropic receptor 1)
- ADSS2 (adenylosuccinate synthase 2)
- NR2E3 (nuclear receptor subfamily 2 group E member 3)
- PCNA (proliferating cell nuclear antigen)
- INF2 (inverted formin 2)
- COL4A3 (collagen type IV alpha 3 chain)
- NAV2 (neuron navigator 2)
- ADCK2 (aarF domain containing kinase 2)
- CALY (calcyon neuron specific vesicular protein)
- NEU2 (neuraminidase 2)
- ANKRD12 (ankyrin repeat domain 12)
- COPS7B (COP9 signalosome subunit 7B)

Gene list: CPC005 A549 6H-racephedrine hydrochloride-10.0
